Gene list: MW-RAS9
Species: Homo sapiens
Database: Enrichr library LINCS L1000 Chem Pert Consensus Sigs
Set type: genes differentially expressed after treatment with a drug or compound
Resource: https://maayanlab.cloud/sigcom-lincs/#/Download

Up-regulated or higher (246):
AAMDC, ABL1, ADAMDEC1, ADAMTS1, ADRB2, AKAP7, ALDH3A2, ALDOA, ALG8, ALOX5AP, ALPK3, ANO10, APOE, ARHGAP15, ARHGEF6, ARMCX2, ATP10B, ATP1B2, ATP2B4, ATP8A1, AUTS2, B3GNT2, BBOX1, BCL2A1, BHLHE41,
BLM, BPIFA1, C1QTNF3, C2CD2, C3, CASP2, CBFB, CCDC88A, CCL2, CCNB2, CCR7, CD2, CD3D, CD81, CD83, CD99, CDC42, CDH2, CDH3, CDH6, CENPE, CHI3L1, CHL1, CHN1, CNR1,
CNTNAP2, COCH, COG7, COL11A1, CP, CRABP1, CS, CTSH, CTSZ, CXCL13, CXCL8, CYP1A2, CYP4B1, DCAF16, DCUN1D4, DIRAS3, DLG5, DST, EDNRB, ELL2, ENDOD1, EPHA4, EREG, F3, FBN2,
FCMR, FCN1, FOLR1, FOSL2, FOXC1, FPGS, FTO, FYB1, GAL, GATA3, GIMAP5, GNAS, GNLY, GOLGA8A, GPATCH8, GPC4, GPER1, GYPC, GZMA, GZMK, HS3ST3A1, HSP90AA1, ID4, IFITM1, IFITM3,
IGFBP3, IKBKE, IL10RA, IL2RB, IL7R, IRS2, ISYNA1, ITGA4, ITM2A, KCNN2, KLHL26, KLRB1, KLRK1, LCK, LCN2, LEF1, LGALS1, LGR5, LIMCH1, LPCAT1, LRRN3, LTF, LUZP1, LYN, LYPD1,
LYZ, LZTS3, MAFB, MAMLD1, MAP2K5, MAP2K6, MEA1, MEF2C, MGAT4A, MKI67, MMP12, MMP8, MMP9, MOCOS, MPDZ, MRPL40, MS4A1, MYRIP, NDN, NMB, NME4, NNMT, NPTX2, NR4A2, NR4A3,
NRP2, OLR1, OSMR, PARM1, PER2, PGAM1, PHF11, PIAS2, PIK3R1, PIN1, PITPNC1, PKM, PLAT, PLAUR, PLOD2, PRAME, PRDX2, PRF1, PRKAR2B, PRKCA, PRKCH, PRKD3, PRPF4, PTPN4, PTPRG,
R3HDM2, RANBP1, RARRES1, REG1B, RHOH, RNF125, RPL36, S100A7, S100A8, S100A9, S100B, SAMD4A, SATB2, SELENOP, SELL, SEMA4C, SEMA4D, SEMA5A, SERPINB6, SERPINF1, SHTN1, SIDT1, SIRT5, SLC25A37, SLC29A3,
SLC2A3, SLC2A4RG, SLC2A5, SLC37A4, SLC6A6, SMAD7, SNX10, SPARC, SRPRA, SRRM1, ST3GAL6, STC1, STUB1, SUCLG2, SVIL, TARBP1, TARP, TBX3, TBXA2R, TENT5C, THBS1, TIAM1, TIMP3, TM7SF2, TMEM14B,
TMEM47, TNC, TNFAIP3, TOMM20, TOX, TPM2, TREM1, TRIB2, TRMT2B, TUBB, TXNDC9, TYRP1, UBE2NL, UGCG, WDR6, YLPM1, YME1L1, ZNF331, ZNF544, ZNF586, ZNF91

Down-regulated or lower (246):
ABCC5 ABCD3 ABHD3 ACOT9 ADGRG2 ADIRF ADO AGR2 AKR1B10 AKR1C1 AKR1C2 AKR1C3 AKR7A3 ALB ALDH1A1 AMBP ANG ANGPTL2 ANO1 ANXA10 ANXA3 ANXA4 ANXA5 APOB APOC3
APOD APOH AQP1 ARHGAP29 ARL14 ARNT2 ASNS ASPN ATF3 ATP2A3 ATP6V0D1 AVL9 AZGP1 BAD BCL2L1 BICC1 BRD4 CA2 CADM1 CALML3 CAV1 CCNG2 CD36 CD40 CD93
CDC25B CEACAM5 CES1 CFH CHAC1 CHRDL1 CIAO3 CILP CLU CNDP2 COBL COL14A1 COL15A1 COL4A6 CPNE1 CPT1A CRCT1 CREB1 CRK CRP CRYM CTH CTSE CYP2C18 DAPK1
DCLK1 DDX3X DMD DNAJA3 DPYSL2 DUSP5 E2F2 EEF1A2 EFNA1 ELF3 ENPP1 ENPP2 EZR F2RL1 FABP4 FABP5 FBLN2 FBXO2 FGB FGFR1 FKBP1B FMOD FST GABRP GAS6
GATM GC GCNT3 GDF15 GDPD3 GGT1 GKN1 GNAI1 GNG11 GOLM1 GPX2 GRK5 GRP GSTM3 HERC5 HGD HIGD1A HMGCS2 HPGD HSD17B11 HSD17B2 HTRA1 IFI27 IFIT3 IGF1
IGF2BP3 IGFBP4 IGFBP6 IGSF3 IL1R2 INA INHBB INHBE INTS13 IRS1 ITGA6 JCHAIN KDM3A KRAS KRT14 KRT15 KRT19 KRT23 KRT7 KRT8 LAMA2 LAMA5 LAMP5 LBP LGALS4
LPIN2 LRRC8D LSM5 MAGEA3 MAGEA6 MBP MGLL MKKS MMP7 MTUS1 MUC5AC MYRF NCOA2 NEFM NRBF2 NRCAM NTRK2 ODC1 OGN ORM1 PELI1 PERP PFKL PGC PGF
PIR PITPNA PLEKHM1 PLXNB2 PNPLA6 PPP2CB PPP4R1 PRSS3 PSCA PTP4A3 PTPRN2 RAB9A RABGGTB RAP2A RAPGEF5 RBP4 RDH14 REEP1 REV3L RFK RNF19B RPS4Y1 RPS6KA5 RRS1 RTN2
S100P SCAND1 SCGN SEPHS2 SERPINB5 SEZ6L2 SFRP4 SGCE SH3TC1 SLC38A1 SLCO4A1 SLPI SNAP25 SOX9 SPARCL1 SPINK1 SPON2 SQLE STAB1 STAP2 SULT1A1 SULT1C2 SYT1 TFF1 TFF2
TGM3 TM4SF1 TM4SF4 TM4SF5 TMSB15A TOB1 TPPP3 TPSAB1 TSPAN15 TSPAN4 TSPAN8 TST TYMP TYMS ULK1 USP6NL VPS4B VWF WDR13 ZNF12 ZNF185
